Organism: Homo sapiens
Source: Enrichr library LINCS L1000 Chem Pert Consensus Sigs
Set type: genes differentially expressed after treatment with a drug or compound
Resource: https://maayanlab.cloud/sigcom-lincs/#/Download

Up-regulated or higher (248):
SLBP, DLD, SLC2A10, NMU, CHGB, ARID1A, SLC26A3, PPFIA1, DDX10, PILRB, CSGALNACT1, ZFP36L2, PRDX3, MAGEB2, S100A6, GAP43, SRSF6, MLEC, FXYD5, GOLGA8A, CRYBG1, OAT, CHN1, MAPKAPK2, DLG5,
MYO15B, ALG13, RIN2, SLC75A1, MRTFB, ANXA11, VAMP7, PI4KA, CAPN2, OSBPL11, APPL2, B4GALT5, RSRC2, KBTBD11, TLR4, MFSD12, CHEK1, TNFRSF21, MAGEA3, MYOF, STX16, PTPRE, IRAK3, MME, PCLO,
MAGEA12, TNFSF10, ASPH, CHD7, ZEB2, RTN2, DSP, FOSL2, CTNND1, SLC30A1, EML3, FOXG1, S100A7, FSD1, PCLAF, MIS18BP1, FTO, FCER1A, NIT1, HACD1, OGT, EREG, DCAF8, TMPRSS2, RPL10,
BHMT2, TTC3, YWHAE, LEPROT, SLC1A3, PLXND1, SLC7A1, PDZRN3, KRT15, PCDH8, PPP1R16B, PLK2, SLC14A1, GGH, ACAD8, OXTR, BZW2, DPAGT1, GABRP, CD44, PRKAR2B, SLC12A8, PFKM, RAB13, SMAD1,
OPN3, LTF, WASHC4, TICAM1, GAB2, AGRN, PLEKHA5, EIF4G3, ID1, SEMA6A, GABBR1, GAD1, SLC16A1, DNM1L, RIDA, SCG3, NDP, HIC2, SCN3A, KRT8, IFITM3, RNF130, MYBPC1, MSL1, PGGHG,
ABCB1, ACTN1, HLA-B, SPTSSA, MID1IP1, TNFRSF10B, SLC25A46, SLC2A5, AACS, PAXBP1, RHOBTB3, APLP2, SOHLH2, RAB5IF, EIF4G1, MAGEA4, DNMT1, CLDN7, SC5D, IFI44L, DPP4, BCAP29, KRT19, CDC25B, CRKL,
HMBS, MAPK8IP3, ITSN1, MBOAT7, AZGP1, KRT14, AK5, MTA1, PIK3CA, AHCYL1, HEPH, EPB41L1, AKAP11, TLN1, TP53BP2, PDE4B, PCBP2, LBP, TRIM22, SIRT3, ZNF331, KPNA2, SLC38A1, PRKD3, MXI1,
NOL9, ZBTB18, TNFRSF11B, SLC15A2, NLK, ENC1, NFE2, ASXL2, TACSTD2, MAGEA6, UBE3B, PON2, TARBP1, MET, RBM47, HYOU1, TBC1D16, TPK1, LDB2, AIM2, GABRE, MS4A3, LARP4B, RAPGEF2, HMG20B,
SLC4A4, SCAF4, NPY, CXCL13, PDP1, PRKCA, INHBB, TNC, TPM4, CAPNS1, DNAJA3, LAMB1, TRIP6, CD74, USP6NL, ZDHHC6, NTRK2, GFAP, MLXIP, CA2, NAMPT, PFKP, RGS4, TCF4, GLIPR1,
CTNNA2, NR1H2, TGIF1, KRT18, WNT5A, ANPEP, REXO2, FLT3, SLC38A2, KRT5, CCNB1, GNAS, RERE, ARFGEF2, HGF, PLCB1, TENM4, PPP2R5E, SELL, SLC2A3, ADD3, KRT23, CCNL2

Down-regulated or lower (247):
MYH11, TRIM16, PPP1R3C, RNH1, SLC31A2, LBH, CCL19, THBS1, DNAJB2, BCL2A1, ATP11B, BASP1, TSPO, PEG3, PTGS2, PLCG2, EHF, FDFT1, TPPP3, FADS2, CHMP4A, SNX11, DES, TMEM106C, AOC3,
TIMP3, MMP9, ANP32E, SAP18, COMP, COCH, CSRP1, ZNF532, ALDH1A1, METRN, SYNE1, MSN, MARCKSL1, HSPA1A, SERPINF1, PCSK6, CD2, GPR137B, ADGRG2, CD320, FBLN5, MARCKS, ASPN, SPAG16, PRKAR1A,
PRL, MAFB, UTP14A, WFDC1, UGCG, HNRNPA3, HPRT1, DEGS1, MCAM, CIRBP, TPSB2, SFTPA2, TOB1, RAMP1, LYZ, MGP, ATP5MC2, NRIP3, CRIP1, CHST3, SDC1, SEC11A, SGCB, SERPINA3, CBX1,
EIF1B, CFTR, F5, CCN1, BCL11B, AHNAK2, F2R, DMBT1, PLBD1, GAS1, SLC44A4, GPX2, PIN1, CRISPLD2, ACKR3, CXCL9, TCIM, ZIC1, CEP57, APOLD1, BGN, ICAM1, ESRP2, CES1, TOX3,
RAB32, PCDH9, PTCH1, IL7R, PTGIS, ACTA2, TMEM97, PIR, ALDH3A1, CD96, FGFR1, REEP1, EEF1D, HDAC9, PGC, LAMP3, NGRN, RRS1, HAUS2, HSPA6, POMZP3, TMED3, TMEM131L, MYBL1, CYB5R1,
TXNIP, PLEKHB1, PLN, CCN5, AEBP1, KRT10, PLK1, FCGR3B, AGR2, FCGRT, P4HTM, HMOX1, MEIS1, TAGLN, DUSP1, TESC, STK39, RCAN2, SNRPD1, GLUL, VWF, RNASE1, DDIT4, PLLP, FCER1G,
EMP2, BIRC3, CD93, LPAR1, PRELP, MAGED2, TMEM204, RAB40B, SCRG1, SH3BGRL, TSPYL5, NDNF, SQLE, CARHSP1, MCOLN1, BAD, ARPP19, SEC62, APOD, RBP1, P4HA2, MDK, MNAT1, DKK3, CRELD2,
CD52, HLA-DOB, TRAPPC2L, KDSR, RPS4Y1, TYROBP, CFH, SLA, TSPAN8, PRR11, RBM3, GUK1, SFTPC, RRP8, BMP6, KRT1, RAPGEF5, IDO1, HOXD1, CXCL3, NUPR1, PLA1A, OAZ2, C4BPA, ADH5,
CLU, TXNRD1, HMGCS1, CCN2, SPARCL1, USP7, DDHD2, KRT2, HBB, ADM, BPHL, TPSAB1, ADAM28, ARHGEF40, SFRP4, JAM3, SCD5, G0S2, TRAF1, TCN1, ALDH1A3, SERPINB7, RASSF2, IL1B, CAV1,
COL2A1, PDZD2, SNCA, MRPS11, HSPA2, LRRC49, ANXA6, NCK1, VPS28, ODC1, ARPC2, FXR1, NANS, DDIT3, BTG2, CTSK, ROBO1, ZNF586, COMMD4, HOPX, CEBPD, SEMA4C

Gene set: ST-4075437
